Organism: Rattus norvegicus
Source: Enrichr library DrugMatrix
Set type: genes differentially expressed in rat or human cells and tissues after a compound
Resource: https://ntp.niehs.nih.gov/drugmatrix/

Up-regulated or higher (292):
Bri3, Ppp4r1, Ep300, Pgap6, Tfam, Tubb4b, Hand1, Srsf11, Khk, Adtrp, Irf9, LOC100910973, Ip6k1, Ldha, Rbm39, Dpp7, Tmed7, Gpm6a, Ppp1r9b, Pttg1ip, S100b, Slc16a1, Nnt, Ddx42, Zfp36l1,
Il2rb, Eps8l2, Golga7, Acox1, Ndufa3, Nr2f2, Kcna2, Kiaa1191, Zfc3h1, Mgat1, Rps15, C7h8orf82, Zfand6, Phb2, Snx3, Dock8, Mbd3, Cyp4a8, Akr7a3, Gclc, Septin4, Cd74, Nlgn2, Btf3, Hspe1,
Papss1, Stradb, Slc22a18, Eci3, Pcca, Abtb2, Tbc1d14, Dync1i2, Gstt3, Msrb1, Ddit4l, Rrp7a, Crat, Ctbp1, Rmi1, Tpcn1, Ndufa5, Inpp5b, Rhoa, Acadl, Uqcrc2, Cubn, Gabarap, Arl2bp, Prelid1,
Aldh3a2, Mpc1, Clp1, Dnaaf9, Rhog, Notch2, Slc22a5, Ubl3, Glb1, Sh3tc2, Slc7a12, Spred2, Selenop, Tubb5, Cycs, Rnf128, Nptxr, Col12a1, Klk1b3, Xylb, Ppp1cb, RGD1561181, Ehhadh, Cbx6, Egln1,
Ndrg1, Prpsap2, Spry1, Dmac1, Atp5po, Perp, Kmt5a, Cdk19, Ppfibp1, Degs1, Gpx2, Fbln5, Gldc, Tyrobp, Slc25a3, Miga2, G3bp2, Haus4, Nit1, Akap4, Sostdc1, Irak1, Hadh, Pah, Calm2,
Stt3b, Glyatl2, Vps51, Man1c1, Myh9, Wwc2, Shisa5, Dcxr, Dlat, Cox5a, Apcs, Spp1, Slc27a2, Vdac3, Tmem176a, Gpha2, Ddc, Glod5, Slc6a13, Tspan12, Tceal9, Vegfa, Loxl1, Lgals3bp, Nek7,
Sptbn1, Jade1, Ndufb10, Guk1, Ergic1, Ufsp2, RT1-Da, Pnrc1, Immt, Fxyd2, Map4k3, Pef1, Atp5mc2, Rarres2, Cox19, Nipsnap1, Adora3, Gstp1, Tln1, Acaa2, Lrp1, Lrp2, Acy1, Ivd, Clic2,
Ndufs7, Ppp1r1b, Upb1, Nedd4, Dusp3, Prkra, Fsaf1, Rps17, Cnot2, Clcnka, Cyp2e1, Col6a3, Gatm, Fem1b, Tln2, Slc40a1, Anpep, Tmpo, Tmem50b, Ndufb8, Cggbp1, Ankrd13c, Ephx2, Acadvl, Ltn1,
Cxxc5, Itm2c, Lage3, Tacr1, Cnpy3, Wsb2, Dsp, Rpsa, Epcam, Hrg, Coa5, Pecr, Agxt2, Dusp2, Acsl3, Macroh2a1, Pyroxd2, Id3, Anp32a, Dhtkd1, Tmed10, Kmt2b, Hrk, Idh3g, Myo9a,
Nudt21, G6pc1, Etnk1, Kcnt1, Vps25, Enpep, Marchf6, Smpd1, Atad1, Ghdc, Ptcd3, Bdh2, Fads1, Vps29, Kmo, Gdi2, Abhd14b, Rap1gap, Ccni, Pccb, Zfx, Rps3a, Slc50a1, Nqo1, Slc4a4,
Ncln, P4hb, Cdkn2c, Mapk8ip1, Ninj1, Pck1, Inhbe, Zbtb7a, Comt, Mrfap1, Pabir1, Mrps5, Stk38, C1qbp, Haao, Mmp2, Ermp1, Col4a1, Commd9, Col4a5, Fndc3a, Muc17, Cyp26b1, Klhdc8a, Rpl10a,
Hcfc1r1, Emc10, Araf, Rad23b, Cops9, Rnf5, Txn1, Sc5d, Ppp1r1a, Cfl1, Palm2akap2, Ndufb11, Laptm4b, Nr0b2, Clpx, Slco1a1, Atp6ap2

Down-regulated or lower (308):
Aadat Abhd14a Acadm Acsm2 Acss2 Acta2 Adhfe1 Adi1 Adipor2 Ahcy Ak2 Akr1a1 Akr1b1 Alas2 Aldh6a1 Amacr Amfr Anapc11 Ankrd37 Ap2m1 Aqp7 Arl1 Armc10 Atp1b1 Atp5f1a
Atp5f1c Atp5f1d Atp5mc1 Atp6v1c1 Bach1 Bag3 Bckdk Bkgd Bnip3l Bsg Bud31 C18h18orf32 Cadps2 Calb1 Calm3 Capn7 Cavin3 Ccdc47 Ccn2 Ccng1 Cdc42 Cdo1 Ces1c Chchd3 Chmp5
Churc1 Ciao2a Cisd1 Clta Cltrn Cmbl Cnn3 Cops2 Cox7a2l Cox7b Cpeb4 Cpq Crot Cryab Crym Csad Csde1 Cth Ctsh Cyb5b Dao Dcn Defb1 Depp1 Dnaja2
Dpp4 Dpys Dusp7 Dynlt3 Eef1b2 Eef1g Eef2 Egf Eif5 Esd Etfb Ethe1 Ezr Faap24 Fahd1 Fahd2a Fam162a Fbp1 Fh Fhl1 Fkbp1a Flna Fmo1 Fmo3 Folr1
Fos Fth1 Fuom Fzd5 Gal Galnt11 Gbe1 Gng13 Gpr21 Gpx3 Grhpr Grpel1 Gspt1 Gsta2 Gsta3 Gucy1b2 H1f0 Hao2 Hddc3 Herpud1 Hikeshi Hmga2 Hmgb1 Hmgn1 Hnmt
Hnrnpf Hsd11b2 Hspa4 Hspa5 Hspa8 Iah1 Ibsp Id2 Id4 Igfbp5 Inmt Kgd4 Klf15 Klf9 Kmt5c Lamp1 Lamtor4 Lhpp LOC103690178 LOC302085 LOC690109 Ltv1 Lyz2 Manf Mcee
Med1 Mgat4b Micos10 Mmp14 Mrpl53 Mrps23 Mrps25 Msantd4 Nat8f3 Ncbp1 Ndfip1 Ndufb5 Ndufb7 Ndufs2 Ndufv2 Nedd8 Nrep Nsa2 Nudt16l1 Odc1 Osgin1 Pacc1 Pacsin2 Papolb Park7
Pbld1 Pdcd6 Pdia3 Pebp1 Per1 Pgam1 Pgk1 Pitpnb Pkig Pklr Plau Plpp2 Plpp3 Pmpca Pnpla2 Ppp1cc Ppp1r18 Ppp2cb Prdx1 Prdx2 Prph Prps1 Psma4 Psmb3 Psmb4
Psmb7 Psmd2 Psmd6 Ptgds Pth2r PTHR1 Pts Pxmp2 Pxmp4 Rab29 Raly Ran Rbm10 Rbp1 Retsat Rfk RGD1564906 Rida Rin2 Rnaset2 Rnf10 Rnf130 Rnh1 Rpl10 Rpl12
Rpl23 Rpl32 Rpl39 Rpl6 Rps19 Rps20 Rps6 Rps8 Rtl8a S100a4 Sae1 Samm50 Scoc Sdcbp Sdhb Sec22b Selenof Sephs2 Serp1 Sf3b2 Sft2d2 Slc22a1 Slc25a30 Slc25a4 Slc29a3
Slc2a5 Slc37a4 Slc3a2 Slc6a8 Slc7a9 Smad5 Snrpb Snw1 Snx2 Sod1 Sparc Spp2 Srgn Srsf5 Stmn1 Suclg1 Sult1c2a Swi5 Tagln2 Tbca Tcea3 Tff3 Tgm2 Tm9sf2 Tmem147
Tmem14c Tmem150a Tmem183a Tmem256 Tnfsf12 Tnpo3 Tns1 Tomm20 Tpt1 Trappc2 Trir Tsc22d3 Tspan3 Tst Txnip Umod Uqcrh Use1 Usp2 Vdac2 Vdr Washc3 Wdr1 Wdr83os Wfdc2
Wls Ybx1 Ybx3 Ywhag Zdhhc16 Zfp354a Zfp36 Zfp638

Gene set: Hexachloroethane-750 mg/kg in CMC-Rat-Kidney-1d
